Organism: Homo sapiens
Source: Enrichr library LINCS L1000 Chem Pert
Set type: genes differentially expressed after treatment with a drug or compound
Resource: https://clue.io/

Up-regulated or higher (123):
ZNF586, AASS, HAX1, EN1, ENSA, ZNHIT1, MT1G, IRS1, RITA1, REEP5, MBNL1, CEP68, CAPZA2, CAPN10, CCR9, GSC2, DDX28, APBA1, TCP11L1, BIRC3, ADAMTS8, PPP1CC, KNL1, PTPRC, INF2,
NPR2, NCR3, RTN3, ZP2, HOMER2, HUS1, CREB3L1, MAP2K2, HSD17B11, CDHR1, SH3BP5, CFH, ETV2, HLTF, MTMR7, NPR3, MPC2, COL1A1, HNF4G, HSPB1, CD44, MELK, GNAT1, ENDOU, CDC40,
FOXRED2, NEU2, SPACA9, ADRA1A, BBS4, ARHGEF10, HSP90B1, ERG, MEIS3P1, WASHC3, HEMK1, DDX31, ARHGEF15, PTK2B, ADH5, PLEKHH3, EDEM3, HAVCR1, PKP3, VAV3, INHBE, HUNK, ESR1, C11orf71, FOXC2,
TBC1D1, CTBP2, CACNG4, DTNA, ARHGAP33, AKR1A1, LOXL1, HBB, DNAI2, MVB12B, DKK3, ST18, FBXL12, UBQLN2, ADCYAP1, CNPPD1, ATG9A, TLCD3A, ZRSR2, SMG7-AS1, HEBP1, CLU, BAP1, LILRB3, JPT2,
MIA2, STIMATE, ARHGAP35, MPIG6B, SMC1A, FAM234B, CACNG5, IL16, LMO4, NBR1, ZNF93, DPM2, LYRM1, TSFM, VWA7, CCDC59, AKIRIN2-AS1, ERLIN1, PDE4DIP, TANK, PRCP, PPAN, DICER1

Down-regulated or lower (153):
AANAT, AASDHPPT, ABCD1, ACKR4, ADAM3A, ADAM5, ADAR, ADM, ADRB2, AGK, ALAD, ALDOC, AMD1, ANK2, ANKHD1, ARF1, ARHGAP35, ARMH3, ARRB2, ASB1, ASMT, ATP2A3, ATP6V1D, ATXN7L1, B4GALT3,
BABAM2, BCAR3, BCL6, BID, BTBD7, C14orf93, C2CD2, C6orf120, CALCRL, CALM1, CALM3, CALR, CAPN3, CAPNS1, CAPRIN1, CASP10, CBLB, CCDC15, CCDC33, CCDC81, CCDC92, CCL18, CCT7, CD163, CD3G,
CD47, CD7, CD80, CD86, CDC16, CDC25A, CDH18, CDR1, CHD3, CHIC2, CHRNA2, CLIC4, CLN5, CMA1, CMPK1, CNOT4, COASY, COPB2, COX7B, CPNE3, CPNE6, CRB1, CRYBB1, CSGALNACT2, CTNNA1,
DAG1, DAXX, DBP, DDX19A, DDX27, DEGS1, DICER1, DPP4, DRAP1, DSP, DUSP3, DYNLL1, EBP, EEF1D, EFCAB14, ELAVL1, ELK1, ELK4, EMC9, ERBB2, ESRP2, ESRRA, EXOSC1, FADS3, FAM184A,
FBRS, FBXW7, FN3K, FRAT1, FUBP1, FYN, GABBR2, GAR1, GFI1B, GOLGB1, GORASP2, GPR161, GRB14, GRK3, H2BC5, HROB, IGFBP3, LAGE3, LBR, LINC01565, LRRC41, LSR, MIF, MISP, MRPS16,
MSH6, MTCL1, MYL9, OPLAH, PAFAH1B3, PAIP1, PAK6, PIGB, PLXND1, POP4, PSME1, QTMAN, RETREG2, RPS6KA1, SATB1, STAT5B, SYNE2, TARBP1, TGFBR2, TIMM17B, TMCO1, TPD52L2, TSPAN4, USP14, WNT6,
ZMYM2, ZNF451, ZNF862

Set: CPC019 MCF7 24H-BRD-K50234570-10.0
